# Expressiongenes ar differential, PMC6532255 (Table2)

Organism: Homo sapiens
Source: Enrichr library Table Mining of CRISPR Studies
Set type: hits from tables of published CRISPR screens

Genes (28):
- DLX2 (distal-less homeobox 2)
- CDC42EP1 (CDC42 effector protein 1)
- HEY1 (hes related family bHLH transcription factor with YRPW motif 1)
- IFITM1 (interferon induced transmembrane protein 1)
- NR2F1 (nuclear receptor subfamily 2 group F member 1)
- DDIT4 (DNA damage inducible transcript 4)
- NFIX (nuclear factor I X)
- MNX1 (motor neuron and pancreas homeobox 1)
- COL1A2 (collagen type I alpha 2 chain)
- NEURL1B (neuralized E3 ubiquitin protein ligase 1B)
- HES1 (hes family bHLH transcription factor 1)
- LTBP1 (latent transforming growth factor beta binding protein 1)
- MOXD1 (monooxygenase DBH like 1)
- FBN2 (fibrillin 2)
- MYCN (MYCN proto-oncogene, bHLH transcription factor)
- LINC00626 (long independently transcribed non-coding RNA 626)
- NFIC (nuclear factor I C)
- ABCC1 (ATP binding cassette subfamily C member 1 (ABCC1 blood group))
- SP8 (Sp8 transcription factor)
- SOX9 (SRY-box transcription factor 9)
- FGFR1 (fibroblast growth factor receptor 1)
- SOX2 (SRY-box transcription factor 2)
- NEDD9 (neural precursor cell expressed, developmentally down-regulated 9)
- SYT17 (synaptotagmin 17)
- NID1 (nidogen 1)
- HOXB9 (homeobox B9)
- EFHD1 (EF-hand domain family member D1)
- SLC12A7 (solute carrier family 12 member 7)

Study: PMC6532255
